# FUS Motor neuron Knockdown GSE77707

Organism: Homo sapiens
Source: Enrichr library RNA-Seq Disease Gene and Drug Signatures from GEO
Set type: genes differentially expressed between conditions of a GEO RNA-seq study
Resource: http://www.ncbi.nlm.nih.gov/geo/

Up-regulated or higher (497):
ABHD2, ABLIM1, AC010970, ACSL4, ADD2, ADGRL3, ADH5, AGTPBP1, AHNAK2, AKAP11, AKAP6, ALCAM, ALDOA, ANK2, ANKRD17, ANXA2, AP5M1, API5, AQR, ARHGAP5, ARHGEF12, ARHGEF7, ARIH1, ARL6IP1, ARPC3,
ARPP19, ASNS, ASTN2, ATAD1, ATCAY, ATF4, ATP13A3, ATP2B1, ATP5F1B, ATP6V1A, ATP9A, ATXN3, ATXN7L3B, BASP1, BCLAF1, BDP1, BICD2, BIRC6, BLOC1S6, BMERB1, BOD1L1, BRINP3, BRWD1, BSCL2, BZW1,
C11orf58, CADPS, CALM1, CALM3, CALR, CAMTA1, CANX, CAP1, CARS1, CASP3, CBLN2, CCDC88A, CCNI, CCT2, CCT5, CD24, CDC42, CDS2, CDV3, CEP170, CERS6, CFL1, CHD4, CHD9, CHL1,
CKAP5, CLASP2, CLTC, CNOT7, CNST, CNTN1, CORO1C, COX7C, COXFA4, CRMP1, CSDE1, CSE1L, CSMD3, CSRNP2, CSRNP3, CTBP2, CTNNA2, DBN1, DCBLD2, DCLK1, DCTN1, DCTN5, DCX, DDHD2, DDX1,
DDX18, DDX24, DDX3X, DHX9, DICER1, DMXL2, DNAAF9, DNAJC10, DOCK7, DPYSL3, DPYSL5, DUSP4, DYNC1H1, DYNC1LI2, DYNLL2, DYRK2, ECEL1, EDIL3, EFNB2, EFR3B, EIF1, EIF1AX, EIF2S1, EIF4A1, EIF4A2,
EIF4EBP2, EIF4G2, EIF5, ELAVL2, ELAVL4, ELOVL4, EML6, ENO1, ENO2, EPB41, EPHA3, EPHA7, EPRS1, EPS15, FAM107B, FAM171B, FAM241A, FBXW7, FOXP1, FRK, FSIP2, G3BP1, GAB2, GAP43, GAPDH,
GDI1, GNAL, GOLM1, GPCPD1, GPRASP1, GPRASP2, GRIA1, GTF2IP4, H1-4, HAPSTR1, HERC1, HIVEP2, HK1, HLA-DQA1, HMGCR, HMGCS1, HMGN1, HNRNPDL, HNRNPU, HS6ST1, HSBP1, HSDL1, HSP90AA1, HSP90AB1, HSPA1B,
HSPA4, HSPA5, HSPA8, HSPA9, HSPH1, IARS1, IBTK, ICE1, IDI1, INA, INPP5F, IPO5, IRGQ, ISL1, ITGB1, JAKMIP2, JPT1, KALRN, KCTD16, KIAA0232, KIAA1328, KIDINS220, KIF1A, KIF21A, KIF21B,
KIF3A, KIF5A, KIF5C, KIFAP3, KLC1, KLF13, KLF7, KLHL9, KPNA5, KRAS, L1CAM, LANCL1, LAPTM4A, LARP1, LBH, LDLR, LIN7C, LIX1, LONRF2, LPGAT1, LRP1B, LRRK1, LRRN3, LSAMP, LSS,
LUC7L3, MAP1A, MAP1B, MAP2, MAP6, MAPK1, MAPK6, MAPRE2, MAPT, MARCKSL1, MCF2L, MEIS1, MEIS2, MFAP3L, MICA, MIPOL1, MLLT11, MORC4, MSMO1, MT-CO1, MT-CO2, MT-CO3, MTDH, MTHFD2, MTMR9,
MTRNR2L12, MTRNR2L8, MYCBP2, MYEF2, MYO9A, NAPB, NAPG, NAV1, NAV3, NBEA, NCAM1, NCOA2, NCS1, NDRG4, NDUFS1, NEFM, NELL1, NELL2, NGFR, NGRN, NKAPD1, NLGN1, NOMO1, NOPCHAP1, NPEPPS,
NRCAM, NRIP1, NRP1, NSG1, NSG2, NUCKS1, NUDT3, NUP58, ORC4, OTUD4, PAFAH1B1, PANK3, PBRM1, PBX1, PCDH9, PCMT1, PCSK1, PCSK5, PDE4DIP, PEBP1, PEG10, PFN2, PGBD5, PGK1, PGM2L1,
PHF3, PICALM, PIK3R1, PIK3R3, PKIA, PKM, PLCG2, PLEKHB2, PLPPR1, PLXDC2, PLXNA1, PLXNA4, PNMA2, POLR2B, PPIA, PPIP5K2, PPP1CB, PPP2CA, PPP2R2B, PPP3CB, PREPL, PRKACB, PRKAR1A, PRKAR2A, PRPF40A,
PRPH, PSMA6, PSMC1, PSMD12, PSMD8, PSPC1, PTBP2, PTCH2, PTEN, PTGES3, PTGR3, PTP4A1, PTPN1, PTPRD, PYGB, RAB10, RAB11A, RAB15, RAB27B, RAB3B, RAB6B, RAD23B, RANBP2, RAPGEF2, RAPGEF6,
RBFOX2, RC3H2, RCAN2, RGS4, RHOB, RIF1, RIMBP3C, RIMKLB, RIMS3, RNF150, RP11-382A20, RP3-403A15, RPAP2, RPL6, RPRD1A, RSL1D1, RTN1, RTN3, RTN4, RUFY3, SACK1A, SACS, SBF1, SBNO1, SCD,
SCN2A, SCYL2, SEMA6D, SESN3, SETX, SFMBT2, SH3BGRL2, SH3GLB1, SHC3, SLC30A9, SLC38A1, SLC39A6, SLC4A8, SLC8A1, SLCO5A1, SLIT2, SLIT3, SLITRK5, SMAD2, SMARCAD1, SMC2, SMC3, SNAP25, SNCG, SNRPN,
SNX6, SOD2, SON, SOX4, SPECC1L, SPOCK2, SPTAN1, SPTBN1, SQLE, SRP14, SRPK1, SRPK2, SRPRB, SRSF3, SRSF7, ST8SIA3, ST8SIA4, STIP1, STMN1, STMN2, STMN3, STOX2, STX12, SUMO2, SUPT16H,
SV2C, SYP, SYT1, SYT11, TAOK1, TBC1D8B, TCP1, TFRC, THRAP3, THSD7A, TIMP2, TMBIM6, TMED8, TMEM33, TMEM45A, TMSB10, TMSB4X, TMTC1, TNKS, TNPO2, TNRC6B, TOMM70, TPI1, TPR, TRIM2,
TRIO, TTBK2, TULP4, TWF1, TXNIP, TXNRD1, U2SURP, UBA2, UBC, UBE2D3, UBE2W, UBE3C, UBE4A, UBR4, UNC13A, USP15, VDAC1, VEZT, VGF, VPS53, WARS1, WDFY3, WDR47, WDR74, XKR4,
XPR1, XRCC5, YARS1, YBX1, YWHAE, YWHAH, YWHAQ, YWHAZ, ZBTB38, ZDHHC2, ZFAND5, ZFTA, ZKSCAN1, ZNF121, ZNF286A, ZNF292, ZNF354B, ZNF532, ZNF664, ZNF770, ZNF91, ZYG11B

Down-regulated or lower (498):
ACLY, ACTA2, ACTG1, ACTN1, ACTR1A, ACTR3, ACVR2A, ADAM9, ADGRL2, ADGRV1, AHNAK, AK4, AKAP13, AKR1C2, AKT3, ALPK2, AMFR, ANKFY1, ANKRD1, ANKRD6, ANO5, ANXA1, ANXA5, ANXA6, AP000769,
AP2B1, ARCN1, ARL5B, ARMH4, ARPC5, ASCC3, ATP1A1, ATP1B1, ATP6V1C1, ATP8A2, AZIN1, BAZ2B, BEX3, BLMH, BMP1, BTBD10, C5orf24, CACNA1E, CACNA2D1, CADM1, CALD1, CALU, CAMSAP2, CAPN2, CASD1,
CCN2, CCND1, CCND2, CCNG1, CCT6A, CD59, CDC42SE1, CDH11, CDH6, CDKN1A, CDKN2B, CERK, CHD2, CHML, CHMP5, CLSTN2, CNIH1, CNN3, COL11A1, COL12A1, COL18A1, COL1A1, COL1A2, COL4A1, COL4A2,
COL5A1, COL5A2, COL7A1, COX4I1, COX6C, CPNE1, CPNE3, CPSF2, CPSF6, CRIP2, CSNK1A1, CTNNA1, CTNNB1, CUL4B, CXCR4, DARS1, DDR1, DDX5, DHX40, DKK2, DLC1, DNAJA1, DNM1L, DPYSL2, DSEL,
DSG2, DSP, DSTYK, DYNC1I2, DYNLT3, EEF1A1, EEF1D, EEF1G, EEF2, EID1, EIF3A, EIF3E, EIF3M, EIF4B, ELMOD2, EML4, ENAH, ENC1, ERBIN, ERC2, ETNK1, FAT1, FBN1, FBN2, FBXO30,
FDPS, FEZ2, FKBP10, FLNA, FLNB, FLNC, FN1, FNBP1L, FRAS1, FRMD6, FSCN1, FSD1L, FSTL1, FTH1, FTL, FUBP1, FUS, GABBR1, GASK1B, GDAP1, GFPT1, GJA1, GLIPR1, GLIPR2, GLO1,
GNAI1, GNAI2, GNAQ, GNB1, GNB4, GNG12, GPATCH2L, GPC4, GPM6A, GPR137C, GSN, GSTP1, GTF2I, H2AZ1, H3-3B, H3P6, HDAC2, HDAC9, HDLBP, HECA, HECTD1, HEPH, HERC3, HIPK3, HMCN1,
HMGB3, HNRNPA1, HNRNPA2B1, HNRNPUL2-BSCL2, HRK, HSPA2, HTATSF1, ID3, IDS, IGFBP7, IGSF3, IL1RAP, ILDR2, ILK, INHBA, IREB2, ITGA1, ITGAV, JAG1, JKAMP, KCTD20, KDM5B, KIAA1549L, KIF3C, KIF5B,
KPNA1, KRT18, KRT8, LAMB1, LAMC1, LAMP1, LDHB, LDLRAD4, LIMCH1, LIMS1, LRATD2, LTBP1, LYPD1, LYPLA1, MACF1, MACROH2A2, MAP1LC3B, MAP2K4, MAP3K9, MAP4, MAP4K4, MARCKS, MATR3, MCL1, MDM2,
MEST, MFGE8, MGAT4A, MIB1, MMP14, MMP2, MORF4L1, MORF4L2, MPDZ, MRC2, MRPL35, MTURN, MXRA7, MYH9, MYL12B, MYL6, MYL9, MYOF, NADK2, NAP1L3, NARF, NCOA4, NDUFA1, NEDD9, NEFL,
NELFCD, NES, NMT1, NOLC1, NOTCH2, NPM1, NPPB, NPTN, NREP, NRSN1, NSD2, NT5C2, NT5DC2, NTN1, NTRK2, NUAK1, NUDT21, NUP50, NXPE3, OGA, OGT, PALLD, PAM, PAPPA, PAPSS1,
PCMTD1, PCNX1, PDCD4, PDE4B, PDS5B, PGAM1, PHACTR3, PHF21B, PHF6, PHLDB2, PJA2, PLEKHG1, PLK2, PLLP, PLOD2, PLS3, PMEPA1, PNISR, PPEF2, PPM1E, PPP1R14C, PPP1R2, PPP3R1, PRKAB2, PRMT2,
PROM1, PRSS23, PSD3, PSMD14, PTPRG, PTPRS, RAB3C, RAB9B, RACK1, RANBP9, RAP1B, RAP2A, RARB, RASGRF2, RBMX, RBP1, RCBTB1, RDH11, REEP1, REV3L, RHOQ, RHOU, RIMS1, RLIM, RNF145,
RO60, ROBO3, RPL10A, RPL12, RPL13, RPL13A, RPL15, RPL17, RPL17-C18orf32, RPL18, RPL18A, RPL19, RPL21, RPL23, RPL23A, RPL27A, RPL3, RPL34, RPL37A, RPL38, RPL4, RPL41, RPL5, RPL7, RPL7A,
RPL9P8, RPRM, RPS10, RPS12, RPS14, RPS15A, RPS19, RPS2, RPS20, RPS23, RPS24, RPS25, RPS27A, RPS27L, RPS3, RPS3A, RPS4X, RPS6, RPS8, RPS9, RPSA, RRBP1, RRM2B, RYR2, SAMD11,
SAMD4A, SARAF, SCN3A, SCOC, SCRN1, SDC1, SDC2, SDCBP, SEC31A, SEL1L, SEMA3C, SERBP1, SERPINE1, SET, SFPQ, SH3BGRL, SH3BP4, SHROOM3, SINHCAF, SKAP2, SKIL, SLC16A1, SLC25A3, SLC35B4, SLC38A2,
SLC39A10, SLC9A6, SMAD5, SMARCA1, SNCA, SNX3, SOD1, SORL1, SORT1, SOX11, SPAG9, SPARC, SPIN1, SRSF1, SRSF6, ST13, ST6GAL2, STAT3, STMN4, SULF1, SULF2, SUPT6H, SVIL, SYNE1, SYT4,
TAGLN, TARS1, TASOR, TBPL1, TCAF1, TCEAL7, TGFB2, TGFBI, TGFBR1, THBS1, TIA1, TIMP3, TLE4, TLN1, TMEM123, TMEM170B, TMEM35A, TMEM98, TMX4, TNC, TNPO1, TNS3, TOMM20, TOP2B, TP53BP1,
TP53INP1, TPM1, TPM2, TPT1, TRAM1, TRAPPC6B, TRIM22, TSPAN6, TTC3, TUBA1A, TUBB, TUBB2A, TUBB2B, TUBB3, UBB, UBD, UBE2K, UCHL1, UFM1, UNC5C, USP14, USP5, USP9X, UTRN, VAPA,
VAT1L, VCAN, VIM, VPS35, VPS41, VPS4B, WDR41, WEE1, WLS, WSB2, XPOT, XRCC6, XRN2, YWHAG, ZBTB20, ZC3H15, ZFHX3, ZNF271P, ZNF33B, ZNF521, ZNF652, ZNF711, ZSCAN18

Study: GSE77707
